# Atopic Dermatitis Psoriasis Cohort GSE121212 5

Organism: Homo sapiens
Source: Enrichr library RNAseq Automatic GEO Signatures Human
Set type: genes differentially expressed between conditions of a GEO RNA-seq study

Up-regulated or higher (250):
ABCC1, ABCG4, ADAM19, ADAM8, AFAP1L2, AGAP2, AK1, AKR1B10, ALOX15, ANKRD29, APOL1, ARPC1B, ASPN, BCL3, BMAL2, C12orf75, CAPN2, CCDC85C, CCL22, CCM2, CCR7, CD274, CD44, CDC25B, CDC42EP1,
CDH3, CDYL2, CEMIP, CFB, CGAS, CHFR, CHI3L2, CIMAP1B, CISH, CKMT1A, CLEC7A, COL6A6, COTL1, CSF1, CST7, CTC-518B2.8, CTSB, CTSC, CYP27C1, CYP2E1, DEFB103A, DENND4A, DNASE1L3, DOCK10, DSC2,
DSG3, DTX3L, DUOX1, DUOXA1, E2F3, EEIG1, EHBP1L1, EHF, ELF3, ENAH, ENO1, EPHA1, EXOC3, EZH2, FAAH2, FAT1, FBLIM1, FBXW5, FGD2, FGD3, FLOT2, FUT2, FUT3, GALNT6, GATB,
GCH1, GFUS, GJB2, GPR15LG, GPR68, GPRIN1, GSDMD, GYS1, HELZ2, HEPHL1, HRH1, IDH3A, IFI16, IFI27, IFITM1, IFITM3, IGSF3, IL12RB2, IL36G, IL4I1, IL4R, INA, IRF1, IRF7, IRF9,
KCNK6, KPNA2, KRT16, KRT6A, LCE3A, LCE3D, LCE3E, LGALS3BP, LGALS9C, LPCAT1, LRRC20, LURAP1L, LY6D, LYN, MACROH2A1, MAP3K14, MARK1, MATK, MDFI, MFHAS1, MPZL2, MRPS6, MSN, MYO1E, NELL2,
NFKB2, NLRX1, NMI, NOCT, NOD2, NPEPPS, NR4A3, NRP2, NUDT22, NUP210, OASL, OSMR, PARP12, PARP14, PARP9, PCSK9, PIK3CD, PITPNM1, PKM, PKMYT1, PLA2G2F, PLA2G3, PLA2G4B, PLA2G4E, PLEKHO2,
PLSCR1, PNP, PPM1F, PPP4R1, PROB1, PRSS22, PRSS27, PRXL2B, PSMB10, PSME2, PSTPIP2, PTGFRN, PTPRE, PYGL, QSOX1, RAB24, RAB31, RABGGTA, RALB, RELB, RELL2, RELT, RGS20, RHBDF2, RIPK3,
RPS6KA4, RTP4, S100A2, S100A7, S100A8, S100A9, SBNO2, SCO2, SELE, SERPINB13, SERPINB3, SERPINB4, SERPINB6, SGK1, SH3BGRL3, SHB, SHCBP1, SLC1A5, SLC35D4, SNX10, SOCS3, SORCS2, SOX7, SPHK1, SPRR1B,
SPRR2A, SPRR2B, SPRR2D, SPRR2E, SPRR2G, ST14, STAT3, STING1, SYNPO, SYT12, TAP2, TAPBP, TCAF2, TGM3, TJP2, TMC5, TMC6, TMEM165, TMEM256-PLSCR3, TMEM45B, TMPRSS4, TNC, TNFAIP1, TNFRSF10B, TNFRSF21,
TNIP2, TPBG, TRABD, TRAF2, TRAF3, TRIM10, TRIM15, TRIM47, TRPV2, TTC13, TTC39A, TTL, TYMP, UBA6, UFD1, UGT1A7, UNC13D, USP43, VMP1, VSNL1, VWA1, WNT7A, ZBED2, ZC3H12A, ZNF598

Down-regulated or lower (250):
AAMDC, ABCB11, ABHD12B, AC025335.1, ACADL, ACVR2A, ADORA2BP1, AGFG2, AIF1L, AKR1C3, ALDH3A2, AMOT, ANK3, ANKRD50, ANKS6, APBA1, AQP9, ASAP2, ATL1, ATXN7L3B, BCAR3, BOC, BTC, C14orf132, C2CD2,
C5orf46, CA13, CACNA2D2, CCND1, CDH12, CDR2, CEP68, CHAD, CHP2, CHRM1, CHRM4, CLDN1, CLDN16, CLDN23, CLDN8, COL21A1, COQ8A, CRBN, CYP2J2, CYP39A1, DAB2IP, DHCR24, DIS3L, DISP1, DLG2,
DLK2, EDA, EDIL3, EEPD1, EFNA5, EPHB1, EPN2, ERBB4, ETNK2, F3, FAM13C, FAM234B, FBXL16, FGD4, FHL1, FHOD3, FLG2, FMO5, GALNT1, GAN, GDF7, GIPC2, GJB4, GPD1L, GPLD1,
GPRASP2, GSTM3, HOPX, HS3ST6, HSD11B1, HUNK, ID4, IKZF2, IL20RA, IL34, IL37, INSYN1, ITPKB, JADE1, KCTD17, KDM5A, KIF21A, KLK1, KRT77, LCE5A, LFNG, LIF, LNX1, LRCH1, LRIG3,
MACROD2, MAGI1, MEGF9, MINDY2, MOSPD2, MTR, MYH14, NEO1, NKPD1, NMNAT3, NPAS1, NPY1R, NPY5R, NR3C2, NTM, NUAK1, NVL, PABIR1, PAIP2B, PANK1, PARD3, PELI2, PGAP1, PGRMC2, PHYHD1,
PHYHIP, PIK3C2G, PLEKHA5, PLXNA2, PLXNA4, PPFIBP1, PRKCB, PRLR, PSORS1C2, PTPN21, RAB3B, RAI14, RASSF6, RASSF9, RETREG1, RFESD, RGMB, RHOBTB3, RNASE4, RORC, RP11-255H23.2, RP11-64D22.1, RP11-701H24.9, RP11-98L5.5, RXRA,
RYR1, SAPCD1, SCCPDH, SCEL, SERPINA12, SESN1, SGK3, SGPL1, SH3KBP1, SLAIN1, SLC22A15, SLC35F5, SLC46A2, SLC8A1, SLITRK6, SMAD4, SNCG, SNTB1, SNX18, SOX6, SP6, SPAG16, SPRY2, SPTAN1, SPTLC3,
SRGAP2C, SSBP2, SUSD2, SVIP, SYBU, SYDE2, SYNE1, TEAD1, TGFBI, THRA, TLL1, TMEM108, TMEM132B, TMPRSS11F, TNNC1, TPRG1, TRAPPC6A, TTC3P1, TUFT1, TXNIP, UGT3A2, USP46, USP54, VWA2, WIF1,
WNT2B, ZBTB38, ZDHHC9, ZFP14, ZIK1, ZNF107, ZNF112, ZNF134, ZNF135, ZNF136, ZNF138, ZNF14, ZNF253, ZNF256, ZNF320, ZNF347, ZNF350, ZNF417, ZNF418, ZNF420, ZNF439, ZNF486, ZNF525, ZNF548, ZNF549,
ZNF566, ZNF568, ZNF585B, ZNF606, ZNF607, ZNF615, ZNF616, ZNF623, ZNF625, ZNF626, ZNF675, ZNF677, ZNF717, ZNF721, ZNF737, ZNF766, ZNF772, ZNF790, ZNF829, ZNF84, ZNF844, ZNF850, ZNF91, ZSCAN18, ZXDA

Study: GSE121212
